Screen: Cell-essential genes in MIA PaCa-2
Species: Homo sapiens
Database: BioGRID ORCS
Description: To identify gene hits at an FDR < 0.05, ORCS estimated FDRs for the CERES Avana dataset using customized gold-standard positive and negative sets of genes. The custom positive set included genes essential in at least 90% of cell lines in both the CERES Avana dataset (PMID:29083409) and the 10 lines included in Bertomeu et al. (PMID:29038160). The custom negative set included genes essential in zero cell lines from one of the two datasets and in <=10% of the other dataset.
Cells: MIA PaCa-2 (Cancer Cell Line)
Setup: Timecourse, 21 Days
Phenotype: cell proliferation
Library: Avana (CRISPRn, knockout, Cas9)
Format: Pool, negative selection
Genes scored: 17670
Analysis: CERES
Hit criterion: Score.2 (FDR) < 0.05
Study: Meyers RM (2017), PMID 29083409

Hits (2257):
PHF5A, AIRIM, YARS1, PSMD14, UTP4, POLR3A, PSMA6, EIF2S1, PSMB3, EEF2, POLR2L, SNRPD1, SNRNP200, RAN, POLR3H, DYNLRB1, ANKLE2, PRPF19, PSMA1, SMU1, PSMB5, SS18L2, GINS2, BUB3, RBM22,
YRDC, CCT3, SNRPF, VCP, SARS1, WEE1, LSM2, POLR1C, PPWD1, RPL12, MASTL, SF1, RPL18, CDK1, SF3A1, KPNB1, PSMD7, MYC, CDC123, NEDD8, TRMT112, LUC7L3, TBC1D3C, DTYMK, PSMA3,
DDX55, RPS11, DPAGT1, NUDT21, COPB1, UTP15, MAK16, RPL23, POLD3, CDC16, PSMA2, ETF1, SRSF2, SNRPB, NCBP2, PSMA4, LTO1, PAFAH1B1, RPS20, PCNA, INTS11, WDR43, POP5, SMC2, ATP6V1F,
HNRNPK, DBR1, PUF60, CLNS1A, TOP2A, POLR2E, CDC45, WDR18, KIF11, AURKB, TRNT1, MTBP, XPO1, NUF2, KARS1, POLR3K, TXNL4A, TUBB, PWP2, CHAF1B, DHX37, FARSB, CHEK1, PRPF8, POLR2I,
NEDD1, SF3B4, PSMA5, ADSL, DDB1, EIF3A, ARL2, ESPL1, ACTR1A, RFC2, POLR3B, RPL37, RPS16, RPLP2, TIMM10, SPC24, ATP6V1B2, DDX54, WDR82, CCT2, DONSON, RCC1, RPL9, RSL24D1, ANAPC11,
RPS13, ATP6V0C, POLR1A, CLP1, GPN1, EXOSC8, VPS25, RPL7, MED8, NARS1, POLR2B, SNU13, PELP1, CWC22, CLTC, SYS1, CDC23, MRPL21, AARS1, CDC27, SNRNP25, COPS5, COPA, CARS1, RUVBL1,
RPP21, PDRG1, NIP7, RRM2, CPSF4, SF3A2, RNGTT, RRP12, CIAO1, RACK1, RPS9, RPL4, TCP1, DDX49, DNAJC17, COPB2, SPOUT1, GGPS1, CDCA8, BUB1B, ALDOA, SAE1, RPL14, RPL27, RFC3,
SNAPC5, RPS29, CDK7, TARS1, PPP4C, RPS15A, SOD1, TOMM22, WDR77, SF3B3, RPL5, NOP58, ECT2, ISCU, DDX10, UBL5, NELFB, TBL3, EARS2, XRCC6, POLR2A, METTL16, POLR2J, PSMB6, SBDS,
DDX56, MARS2, LRR1, CHD4, RRM1, RACGAP1, TUBGCP2, CENPN, SCAP, SSRP1, GINS1, CDC5L, RPL11, PSMC3, DYNC1I2, EIF3CL, RPL8, SF3B2, LSM8, NSF, RABGGTB, ATP2A2, YJU2, ZPR1, LYRM4,
DUT, GTF2B, UBTF, KRAS, TUBG1, TIMELESS, HSPA9, ELP6, RBM14, SEC13, BUD31, MED30, PRELID3B, SRP54, PSMC5, XAB2, HNRNPH1, TUBA1C, TSR1, MVK, CKAP5, THOC7, CHMP6, CDC20, GTF2A2,
NACA, ECD, PSMD13, ELOB, CIAO3, RAE1, TONSL, TRIAP1, RAD21, TRAPPC3, POLD1, PRPF31, BRF2, BIRC5, RTCB, HAUS1, ACTR6, TUT1, TRRAP, AFG2B, MED11, SDE2, SNRPA1, FAU, POLE,
DHX8, RPL24, PELO, PRC1, CFLAR, NAA50, HAUS5, RUVBL2, TXN, ZMAT2, CHCHD4, GPN2, SRP14, U2AF1, EIF3G, NRDE2, NXT1, DTL, RPLP0, SBNO1, THAP1, INTS9, RNPC3, GUK1, IMP4,
MCM5, POLR3F, RPL19, PSMD6, ELP3, PRELID1, PSMD4, TOP3A, PRIM1, ALG11, UBE2M, MTOR, SNRPD2, MIS18A, CCT4, CDIPT, URB1, SRBD1, UTP20, ACTL6A, RPS6, ELP5, RPL27A, ATP1A1, PPP2R1A,
TAF1C, CSE1L, RPL10A, ARIH1, BUD23, SLC39A7, RAD9A, DNM2, ATP6V1A, NUP93, ERH, SF3B5, DYNC1H1, SNRPE, DPH3, WDR12, EMC3, LSM6, DMAP1, NAA15, CAPZB, CPSF1, EIF2B1, DDX23, RPS25,
NOL10, LSM7, MMS22L, EIF1AD, RBM19, SNAPC1, NIFK, TFRC, HDAC3, POLE2, RPA1, COPG1, ATP6V0B, WDR1, NCAPG, OSGEP, AHCY, SRSF3, TINF2, PLK1, NDC80, MTREX, MTPAP, TBCB, COPS6,
SNW1, NOP2, EIF3I, NOP10, DDX47, CDK9, COPS3, DCTN5, QARS1, HYOU1, MRPL33, PFDN2, PDCD2, NOL6, RPL18A, WDR55, NHLRC2, EIF2B3, MAD2L2, PKMYT1, SUPV3L1, SLU7, POLR2K, YARS2, INCENP,
RFC5, WDR5, TMA16, CTCF, PSMB4, UBE2I, SMC3, NCBP1, BRIX1, WBP11, POLR1B, FNTB, LONP1, SNAPC3, NOC4L, PES1, PIK3C3, CDAN1, SGO1, GTPBP4, EIF3D, PAK1IP1, DHDDS, ABCE1, NOC3L,
INTS1, PRPF38A, RBM25, DHX15, EIF5A, USP36, MARS1, PRPF6, PFN1, PRMT5, PRMT1, PMPCA, RSL1D1, EIF5, CHERP, CENPW, FBL, GAPDH, ELL, PCF11, WDR3, PSMA7, URM1, POLR2D, PCBP1,
NMD3, BYSL, MFAP1, RPS17, SAP30BP, NOP9, ZBTB11, LSM3, DHX33, FCF1, VPS18, MRPL43, KIF18A, SUPT6H, SDHB, IPO11, IARS1, WDR74, CRCP, MCM7, TRAPPC4, TUBGCP4, KIF23, HEATR1, DNM1L,
ESF1, GEMIN5, MNAT1, U2AF2, UBR4, SRSF11, MDN1, CSTF1, CRNKL1, NOP56, HARS1, PDCD11, YEATS4, SNRNP35, NAE1, RBM8A, SSU72, SFPQ, GFM1, RPL3, TAMM41, EIF3E, GINS4, KANSL3, POLR2G,
LARS2, PCBP2, CHMP2A, PGD, SNRNP70, PNPT1, VARS1, NFS1, TRAPPC1, PLK4, NAT10, NLE1, SARS2, COA7, RPE, PPP1R8, TANGO6, ISY1, CHMP4B, INTS6, ORC6, PSMD3, UQCRC2, RFT1, TTC27,
SF3B1, RABGGTA, ATP6V1G1, CYCS, NUP85, COPS4, SNRPC, ARCN1, WDR75, RPAP1, DHODH, PHB1, METTL14, TUBGCP3, SRSF7, FOXD4, CNOT3, DDX41, SNRPD3, RANGAP1, POLR2C, PABPC1, CPSF3, UBA3, ARMC7,
SAP18, SNRPG, TNPO3, VHL, TOE1, ALG2, PKM, ANAPC2, XRN2, RBBP5, RPS24, GMPS, KRR1, YKT6, EIF3M, NOL9, PCID2, EIF4A1, NPLOC4, GTF2E1, RPS3, CENATAC, UBA2, SRRM1, DAD1,
SNRNP27, ZNHIT2, TBC1D3H, MRPS6, MMS19, PRPF38B, SKIC8, ATL2, CDT1, SCD, RPA3, ILF2, CTDP1, TBCD, LETM1, PTPN23, TUBGCP5, MCM4, TAF6, COPZ1, EXOSC2, MRPS16, SENP6, CHMP5, CDC6,
CTPS1, POLR1H, MCM2, RPAIN, USP5, ANAPC4, IMP3, DSN1, UBE2N, RBBP6, RTF2, CCT5, NDOR1, EIF3B, PSMB2, SEC61A1, CYC1, SON, NOP14, SACM1L, FDXR, RPA2, RPTOR, MIS18BP1, RAD51,
EIF4A3, RPS28, PAM16, RPL38, MCM6, GPS1, PSMG4, SRP72, NUP133, TPI1, PAICS, HSPD1, RPP14, EMC7, PPA1, METAP1, BMS1, AURKA, CHMP3, RPL17, DCTN6, ZMAT5, SART3, HNRNPC, CCT8,
GCN1, PGS1, CDK4, MRPL39, MRPS23, RPL32, BRD2, ATP6V1C1, ILF3, QRSL1, RPL31, RPF2, TTI1, PPIE, DHPS, MPHOSPH10, CDC7, PLRG1, KCMF1, EXOSC5, SPRTN, HNRNPU, SNF8, GPN3, ATIC,
TAF2, ATF4, NUP62, SEH1L, LSM5, POLA2, PPAN, OIP5, GRPEL1, AP2M1, ITGAV, HINFP, CHAF1A, RPS27A, MED4, AP2S1, MRPL28, CSNK2B, CIAO2B, INTS3, HAUS4, SNUPN, MRTO4, MOCS3, ELP1,
CTU2, UQCRB, SNAPC2, NRBP1, MRPS21, RRS1, NELFA, IK, MAT2A, RPS19, VPS28, CENPK, TIMM13, BCS1L, CCND1, PTBP1, RPLP1, COPE, INTS4, EXOSC10, RBM39, PSMD1, XPO5, HSPA5, MRPS25,
UPF2, CINP, NSA2, CEBPZ, SIN3A, ERCC2, UPF1, DDX42, NOB1, CDC73, RPP40, SUPT5H, KAT8, RRP1, EIF2B2, MRPS12, TPX2, UROD, MAU2, EXOSC6, GNL2, CFAP298, BORA, SREBF1, SETD1A,
TBCA, TSG101, TICRR, HNRNPM, TFB2M, MAD2L1, SLC25A26, BANF1, TRAPPC11, DNAJA3, TIMM44, GARS1, VMP1, HNRNPL, DDX18, VARS2, DOHH, RNPS1, TARS2, MBTPS1, RARS2, MIS12, TARDBP, SSBP1, PSMB7,
PYROXD1, JAZF1, SYF2, MTG2, AFG3L2, NUP160, PPP6C, EIF6, FARSA, AARS2, DAP3, UTP18, SYMPK, MRPL12, SUPT16H, EXOSC4, GTF3A, ACTR8, IARS2, RPL26, RRN3, UMPS, PFDN6, ACTB, SHQ1,
FIP1L1, SEPHS2, OXSM, MRPS34, TLN1, CCNK, VRK1, EFTUD2, PPP1R12A, PMPCB, PHB2, ZNF830, MRPS24, SMG1, RNMT, CMPK1, PMF1, MRPL16, MRPL10, SRCAP, WDHD1, XRN1, HJURP, SOD2, CHORDC1,
HAUS3, UTP3, HEMK2, GEMIN6, PPP1R10, SASS6, UBAP1, CDCA5, ROMO1, RPS5, AFG2A, VMA12, GMPPB, NUBP2, TWNK, GRWD1, COPS2, BANP, NOP16, RPS8, RMP64, RPS18, DDOST, CPSF2, RIOK1,
ELP2, CEP192, MRPL15, POLR1E, ZCRB1, PI4KA, MRPL4, PRPF4, PPAT, MRPS14, WARS1, TKT, CTNNBL1, LSM4, YJU2B, KTI12, CNIH4, COPS8, TTK, CSTF3, GNB1L, ICE2, ZNF207, H2BC11, TEN1,
NUTF2, HMGCS1, SPC25, EPRS1, MRE11, MFN2, KAT5, IPO9, UTP23, KDM8, TUBA1B, HAUS6, PPP1R2, MRPS11, RBM17, PPA2, BRD4, TFIP11, IPO7, ALG1, DCTN2, NXF1, SF3A3, VPS33A, PPIL4,
TIMM9, LRPPRC, ALG14, PSMC6, CUL2, RPL23A, MRPL57, CDC37, RCL1, NSMCE1, DCPS, DCLRE1B, WDR7, EFL1, TMEM258, GFER, EIF4E, TOPBP1, CRLS1, TERF2, TPRKB, EAF1, NOL12, MSTO1, RPL7A,
MRPS7, RPS12, POLR2F, EIF3H, PRORP, KDM2A, MED17, VMA22, DENR, POLR2H, PSMD2, AQR, XRCC5, AK6, MRPL45, MRPL49, CTR9, TAF5, EP400, RPS14, MRPL13, TOMM40, SRP68, USP8, NRF1,
MRPS18B, PFAS, PTCD3, PREB, ATR, SRSF1, NUCLEOLIN, RPN1, ACO2, HGS, PPCDC, GINS3, SDHD, H2BC13, DDX51, INTS5, UFD1, MRPL20, HSPE1, RAD17, H2BC14, BAP1, RPL13, VPS45, TSEN2,
GSPT1, WNK1, POLRMT, SMC6, ZBTB35, TUBGCP6, HARS2, VPS41, CMTR1, ANAPC5, RBM28, FTSJ3, DDX5, FARS2, MRPS35, CCDC174, MED18, EWSR1, UQCRC1, PWP1, NVL, BOP1, ACTR10, TRAIP, GLRX5,
SART1, ZNHIT3, SLC25A3, GGTLC2, TOP1, RPS23, GTF2E2, WDR33, NUS1, ANAPC1, TRMT5, SPDL1, RAC1, GTF2H1, RPIA, ZC3H8, NDUFAB1, PSMD11, HIRA, TIPIN, SEC61G, CAD, EIF3F, NAA20, CIAPIN1,
PTPA, GTF2H4, THOC5, PABPN1, SNAPC4, PLA2G10, TXNL4B, LDB1, RPUSD4, URI1, NUP43, PRPF3, PTPMT1, FASTKD5, ESS2, RBMXL1, EIF2AK4, USPL1, VPS13D, TFAM, DDX24, DIS3, PAXBP1, PPIL2, MRPL18,
RPL35, ADAT2, CCNH, POTEG, RBBP8, THOC1, PRPF40A, PPP1R7, TELO2, KNL1, EMC1, MRPL53, DARS1, C9orf78, SMC4, DDX6, TSEN54, NARS2, REXO2, ASNS, IPO13, MVD, PTK2, METTL1, MED22,
RPL34, SPCS2, EBNA1BP2, U2SURP, MRPL34, CCNA2, ZC3H18, H2BC4, UBA52, RPS3A, VIRMA, TSPYL5, NUP107, CNOT1, CDC42, GTF2H3, ALYREF, EEF1G, H3C15, ZNF492, EIF4G2, PPP2CA, MCM3AP, DNAJC11, ELAC2,
POLR1F, COX6C, NDUFS5, LSG1, EXOSC7, RAD51D, DICER1, SF3B6, RRP7A, COA6, NUP214, KRABD5, SLC2A1, CDC40, COQ4, NHP2, STX5, SRFBP1, MED26, POLR3E, SFSWAP, NUBP1, POLG, MRPL55, DHFR,
SCFD1, TMX2, DDX59, GET3, ATP6V1E1, MRPS26, CFAP20, CCDC51, NSUN4, SDHAF2, ALDH18A1, MRPL38, POP4, UQCRH, DDX21, NFYC, COX7C, COG3, STARD7, THG1L, TAF7, GAK, RCC1L, GTF3C6, SUGP1,
MRPS5, CCAR1, PGAM1, RPS15, CDK2, HYPK, GLMN, RPL15, AHCTF1, PSMC2, MRPL41, SDAD1, MRPS22, MICOS10, ORC5, PSMC4, ATRIP, TRMT61A, SDHC, OSTC, POP1, TOMM20, MEPCE, OTOP1, CACTIN,
COASY, RMI1, NUP98, PRKRIP1, RPAP3, IPPK, MRGBP, VEZT, KRI1, AGAP6, ZNG1B, FEN1, POLR3C, EEF1A1, PSMC1, POT1, NOA1, SPDYE1, SNRNP40, CDK11A, PSMG3, ACTR2, ZNF511, SLC7A6OS, MED6,
BCLAF1, ABCF1, SMNDC1, E4F1, RPN2, GBF1, RNF8, NELFCD, BRF1, INTS8, SAMM50, SLC35B1, TACC3, MIPEP, LTV1, METAP2, METTL17, NAA35, TRA2B, TRAPPC8, ST20-MTHFS, RPL30, CENPA, DNAJC8, ZNF217,
DDX11, SMN2, ANKRD20A2P, NOP53, FPGS, POLR3D, NAPA, EIF2B4, EIF4G1, TBCC, LARS1, DPH2, DCTN3, CCT6A, RARS1, MRPS27, TRAPPC5, CCDC86, GALP, RBX1, SRSF10, RBM48, NME6, UQCRFS1, MAPK14,
PPP1R11, DPH1, ZNF574, RTTN, TMED7, PNKP, MRPS10, RBBP4, MRPL14, RPL36, RPAP2, SDHA, YEATS2, CRKL, COQ7, CPSF6, OGDH, BCAR1, UTP6, TSLIG3B, RRP15, MRPL23, HSCB, TAF8, THOC6,
PARS2, RUMY2, NCAPD2, MRPL22, TAF1B, EXOSC3, RFC4, INTS7, VPS51, NSMCE3, ENO1, POLD2, NKAPD1, CYB5B, LENG8, SNIP1, ANAPC13, FLII, UBE2L3, MYBBP1A, MRPL17, ZNF559, TFB1M, KIF14, COX17,
USP7, SMARCB1, IDH3A, KIF20A, PPIL1, SMG5, SKP2, PTCD1, NFYB, FNBP4, METTL3, NUP35, GET1, HSPA8, CEP131, CCDC59, PAF1, ISCA2, FAM86B1, NUDC, PMVK, CHTF8, ATP5F1D, XRCC3, SKP1,
DR1, FAM25G, RPL28, STIL, SEPHS1, EMC4, SSB, COX5B, CAND1, EIF1, SPCS3, ZBTB17, PAPOLA, NUP88, RAD51C, CWF19L2, NCAPH2, COX5A, ELOC, NR2C2AP, MRPS2, BUB1, WDR4, PFDN1, DNAJC9,
DARS2, NCAPH, PSMD12, USP37, TAF10, ORC1, YY1, MCM3, MRPS28, GOSR2, RTRAF, DPH6, LIAS, AQP7, ACIN1, PTDSS1, ORC3, H2AX, MRPS17, TTI2, NOLC1, PCYT1A, SKA3, GTF3C4, MTHFD1,
GNL3, RNF40, ANKRD49, PPARGC1B, GTF2F2, JMJD6, ARFRP1, CENPC, NAA25, PHF12, EXOSC1, DCTN4, USP39, ATP5F1B, FMC1-LUC7L2, ZBTB7A, GTF3C5, FBXO5, TMEM41A, RGPD6, SRRM2, WAC, SEM1, UGP2, NCAPD3,
KIN, RPL37A, RPP30, MRPL27, MRPL46, DHX36, NOL11, PDCD6IP, MRPL35, MRPL2, KATNB1, VPS35, C19orf53, NDC1, ADSS2, CUL3, ANAPC10, CUL1, EIF2B5, ADAT3, PDCD5, GTF3C2, HMGN2, GART, CENPT,
C3orf38, PPP2R3C, CTC1, ALG1L1P, YTHDC1, NDUFA11, GRB2, NFRKB, UTP11, TSFM, C1D, PPRC1, AAMP, H2AC20, DDX1, DOLK, STAMBP, NIPBL, KIF2C, STX18, HSPA14, PSTK, UTP25, NUP54, C1QBP,
NOL7, RPP38, PRDM10, LSM11, NPAT, OR1J1, LIPT1, TPR, ERCC3, MCMBP, ORC4, H2BC3, DHX16, DNAAF10, EIF4B, ZNHIT1, OR7A17, LCE1C, PAGR1, CEP85, ATP6V1D, WDR70, DHX9, TPT1, EEF2KMT,
TTF2, NOTCH2NLA, THOC3, VPS29, DDX27, TTC4, TEDC1, FAM32A, GANAB, MRPS18C, ZNF676, EXOSC9, ZNF692, MRPL32, WDR83, URB2, VPS37A, NOPCHAP1, TXNRD1, SMARCA4, NDUFB3, MRPL47, TAF1D, MYO1H, PRRC2A,
GATB, POLR1G, TRUB2, SEPSECS, ZNF253, PDCD6, PDPK1, WDR25, PPP1R15B, TEX10, ELOF1, SURF6, INTS14, MRPS9, LRRC37A3, SUDS3, GJA3, GPX4, TP53RK, GEMIN4, XRCC2, ZNHIT6, PPP1CB, EXOC3, TIMM29,
TIMM23, HSPE1-MOB4, FXN, NUP58, DDX19B, RPS21, PTPN11, GTF2H2C, ERAL1, HAMP, RBSN, FH, CEP135, RPS27, RFK, SSBP4, DPH5, IMPDH2, LAMTOR3, ZNF335, NUP205, NDUFB7, TICAM2, RPF1, ACTG1,
NDUFB6, KANSL1, BNIP1, GRSF1, SLC4A7, RPS2, TTC1, TRMT10C, DSCR4, PPIH, GEMIN7, CCNL1, MED7, RPL6, INS, XPR1, KANSL2, RPRD1B, H2BC6, PARN, GOLGA6A, TGS1, MAGOH, KIF18B, DNLZ,
RPSA, DLD, RTEL1, COX6B1, VPS72, SLC25A10, EMC2, CEP55, CENPH, MRPL54, RPS19BP1, COX16, PSMB1, HUS1, EPN3, REV3L, WDR24, UNC45A, NDUFS1, AURKAIP1, SARNP, PALB2, COX4I1, SRRT, ABHD11,
EIF3J, SRF, ELMO2, HSP90B1, WBP1L, NPIPA5, GABPA, PHAX, MZT1, MCRS1, PDCD7, PPAN-P2RY11, PIK3R4, POP7, TFAP4, COG2, H2BC15, NMNAT1, E2F6, LARP1, ARGLU1, BRCA1, DDA1, PNN, OR5K2,
DDX20, MED21, SLC25A19, LDHA, MGAT1, CCNB1, GATAD2A, RSRC2, GTF2A1, ANKRD11, NSL1, POLG2, GATC, OR1D2, SEC63, PAXIP1, INTS12, MRPL40, YBX1, DLGAP5, PSMD8, EIF3L, LSM10, LAMTOR2, WDR46,
CFDP1, INTS2, GTF3C1, IFITM3, XYLT2, ZNF236, SUPT4H1, COX15, TMCO6, NOL8, NPIPA1, PDE4DIP, INO80, KLC2, NUP50, AASDHPPT, BRCA2, RPL7L1, CHGA, CIT, RHEB, STRAP, DCAF4, CHCHD1, NBN,
FNTA, MAD2L1BP, UBE2D3, ZFP90, MCL1, CHMP7, CARS2, SEC16A, MLST8, STT3A, DHX35, SRP9, HAPSTR1, EP300, SEC62, DDX39B, TRIP12, OST4, RIOK2, SUMO2, RRP9, GMNN, GABPB1, OR8D1, TAF1A,
NSRP1, NPM1, IBA57, TBCE, BLTP2, ISCA1, DDX52, WARS2, ARID3A, GADD45GIP1, GPATCH1, CYFIP1, NAF1, 729574, PSME1, SET, NDUFB10, NUP155, PDAP1, ZSCAN20, RPL17-C18orf32, UBC, ZCCHC9, PGM3, UBE2C,
GPHRA, H2AZ1, RANBP2, SLC38A2, NCKAP1, NBEAL1, CNN2, TUBA1A, CCT7, SMG6, DLST, ATP5MF, ZW10, ATP5ME, TUBB8, ATP6V1H, NUCB1, NBPF3, MED28, SAP130, UNC50, DHRS7B, NOC2L, ZNG1C, GSDMA,
RBAK-RBAKDN, RPS7, ENSA, KLF16, TRIP13, BARD1, GSTT2B, TRMT6, STRN, RTF1, RNF4, H3C13, RPL35A, SYT1, TRPM7, STN1, ELP4, SLC30A9, CHTOP, RBM42, ZNF254, COX10, HOXD13, MBD3, SERBP1,
MTG1, YAE1, ZNF317, NGDN, UQCR10, OR4F4, SEC61B, SRPRA, ETFB, ASH2L, ZFP36L1, RPL41, ARPC3, NOS1AP, CFD, TMEM82, MYADM, MRPL48, WDR36, MTERF3, TAF13, SNRNP48, PISD, IYD, H2AC12,
OR7A10, NCAPG2, ATP6V0D1, NUDCD3, INO80B, UQCRQ, HAUS8, KRTAP4-2, MTF1, MYBL2, AATF, PPP4R2, RPL36AL, CWC27, PET117, NUMA1, ACLY, EDC4, CLASRP, SLC35G6, SRP19, BUD13, CNOT9, AKIRIN2, ITGB7,
OR2T3, OPA1, BTF3, COX19, EEFSEC, TADA3, MST1, MRPL51, WSCD2, ZNF442, CADM4, MRPL3, PPY, HMGCR, POGZ, DIDO1, MRPL30, TUSC3, NDUFAF8, GTF2H2, UBR5, NDUFB4, EMC6, CEPT1, NDUFB9,
LEO1, ZWINT, SPDYE2, DNMT1, TUBE1, CWC25, TNNT2, TPP2, CRIPTO, UBIAD1, ATP5F1E, DAZAP1, NMT1, OR6F1, USF2, SCAF4, CCP110, SCO2, COA5, PFDN5, YPEL1, LAMTOR1, CHMP1A, FDPS, RIC8A,
ALG8, SLC31A1, CTU1, ISG20L2, BHMT2, ARPC4, BCAS2, EXOC4, NDUFA6, NDUFS2, CORO7-PAM16, SMARCA5, THAP12, NELFE, ZNF728, TBL1XR1, MRPS18A, HCRTR1, GTF3C3, HMGB1, SNRPA, HSD17B12, MED10, H2BC17, NDUFB8,
KNTC1, ABT1, FBLIM1, SUGT1, MRM2, TEPSIN, OR7D4, MRPL9, ARID2, KIDINS220, CENPS, MRPL36, RCOR1, DNAJC13, EXOC5, CYP2A13, FERMT2, OR1E2, ING3, TEDC2, MED20, LINC03124, CBX1, TMED8, BDP1,
SCO1, H2AC4, RMND1, GOLGA6L6, GOLGA6L10, GAR1, PHF23, ZFP69B, CHLSN, ITPK1, MAX, RNF20, IFITM2, YPEL5, SPATA31A6, LCN10, HAPLN2, DLG1, SLC7A8, GRAMD1A, KLHL11, ZRANB2, CHD1, CSNK1A1, TRIP6,
FRG2, MCAT, SDC1, LIN52, KIF22, CCDC144NL, DRAP1, TNPO1, H2AC13, POU5F1B, DCTN1, ZNF763, BCL9, LCE3C, ARF4, PPIA, BTBD9, NF2, CLSPN, TFDP1, DYNLL1, WTAP, DIAPH1, ZNF284, GOLGA6D,
CDH5, LENG1, POC1A, CD2BP2, RBM4, TUBA3D, HECTD1, CEP43, PEX26, CPNE7, CS, GOLGA8N, DDX19A, DIMT1, NUP153, GOLGA8K, ICE1, TBP, SRPRB, CDC42SE1, INTS15, NDUFS8, DET1, TMEM184A, RIF1,
CKS1B, NAA40, ARMC6, KRTAP5-7, NGRN, PYM1, COQ5, SEPTIN2, DYNLT1, NCOR1, RNF123, STAT5A, ASPM, TSEN34, DNTTIP1, BRAT1, CCDC159, CDS2, ZFC3H1, COA3, ADAR, NDUFA8, F2R, DCAF15, MRPL50,
PLEKHG3, TBC1D3B, MED19, OSBP, LAMTOR4, THAP11, DGCR6L, RNF5, CTDNEP1, ACOT12, NUMBL, ANAPC15, ZNF816-ZNF321P, H2AC18, CFL1, UBXN4, CXCL14, CCDC137, CPAP, ARPC2, NDUFS3, WDR83OS, TMSB10, HNRNPA1, RHOA,
SCRN2, BBLN, OR2M3, COG4, CEP152, ANLN, AHCYL1, BOD1L1, UBAP2L, NDUFAF3, GPR17, SMC5, RBIS, LSP1, MRPL42, TUBD1, HLA-C, PET100, PGPEP1, TCOF1, CCDC106, NDUFS7, HAUS2, VPS52, DPY19L2,
H3-3A, VPS16, KRT10, AMD1, COX11, DHX38, NDUFA9, GOLGA8R, LRRC37B, PSD4, SERF2, OR11H1, EIF5B, NUCKS1, H2BC21, NOM1, LSM12, METTL23, TEFM, SRRD, PPCS, GYS1, ASF1B, UPF3A, PDCL,
ATP5PB, UFM1, H2AC6, NDE1, NPHS1, CACNB3, NDUFC2, QRICH1, CENPE, TSLIG1, ADRM1, PRUNE1, OR2T4, OR4A47, IFT70A, H2BC7, MIMS1, RPRD1A, SMAGP, CMKLR1, TGFB1I1, MRPS15, EXOC1, PRPF39, CTAGE9,
PIP5K1A, NSD1, CPOX, CDIN1, ZNF468, POTEI, MRPL24, CDC26, SPAG5, PRP4K, CDK5RAP2, RPL29, UXS1, ZNF273, EDAR, SULT1E1, DHX29, PRODH2, MRPL44, UVRAG, NDUFA2, MFF, H2AC14, PSTPIP1, RPUSD3,
ARRB1, ZFP1, FOSL1, TMED2, SLC25A22, SLC38A7, CCDC144A, NSMCE2, SLC35B2, TERF1, ZNF407, IDI2, ZDHHC7, NBPF15, MED29, H2BC18, COG1, GLTPD2, AGAP5, FAM53C, MBTD1, ZNG1E, SLC9B1, TTF1, PPM1E,
MECR, SPATA31G1, MRGPRE, GLE1, HEATR3, BPTF, ACTR5, ATOH1, PALM, RBM18, FDX1, TNNT1, ITGB1, ARGFX, MSL1, PNISR, OR4K1, RNASEH2A, MRPL11, EXOC7, PGBD2, KMT2B, EIF2S2, PRR22, MRPS31,
ZNF638, COIL, LCMT1, CSF2, WDR48, TRIM28, EIF5AL1, BSG, EGLN2, NUDT4, KRTCAP2, FAAP20, WAPL, HCFC1R1, OR4N2, SCRT1, ZNF593, RABL2B, TUBB3, PABPN1L, KCNC3, NDUFA3, CEP68, CARM1, ARMC5,
AZIN1, HSPA13, OLFML3, PSMG2, HSD11B1L, KHSRP, MRPL37, SH3RF2, CHTF18, ATAD3B, NPB, CCNC, OR2T5, CDKN2AIP, RFC1, GTF2F1, NDUFA10, HNRNPA2B1, PPP2R2A, PPP6R3, DDTL, RAD1, TRAF2, RNF31, TRIR,
FOXD4L6, TRIM49C, BRD8, RNF14, NPIPB5, RSAD1, UCHL5
